# CPC008 VCAP 6H-BRD-K67619794-10.0

Organism: Homo sapiens
Source: Enrichr library LINCS L1000 Chem Pert
Set type: genes differentially expressed after treatment with a drug or compound
Resource: https://clue.io/

Up-regulated or higher (9):
CMPK1 ACTL8 BCAT1 BLOC1S1 CLSPN APOE EPB41L2 UGDH CPNE3

Down-regulated or lower (22):
ABL1 ARHGAP28 BATF CA12 CACNA1G CBFA2T2 CCDC85B CFAP45 CIZ1 CLTA CRELD2 DCAF11 DECR2 DLGAP1 DLGAP4 DSG2 GABPB1 L1CAM NAXD NFKBIE NOTCH1 ZNF821
